Z32036776
Homo sapiens, Harmonizome dataset DeepCoverMOA Drug Mechanisms of Action

Link: https://pubchem.ncbi.nlm.nih.gov/compound/10403850
Set type: drug perturbation
Association: gene-small molecule associations by differential expression of gene following small molecule perturbation
Measurement: protein expression by mass spectrometry

High expression (99):
- ENO1 (enolase 1)
- SERF2 (small EDRK-rich factor 2)
- CLK1 (CDC like kinase 1)
- RAET1G (retinoic acid early transcript 1G)
- PPFIBP1 (PPFIB scaffold protein 1)
- MFAP3 (microfibril associated protein 3)
- KLF2 (KLF transcription factor 2)
- C19orf44 (chromosome 19 open reading frame 44)
- KMT2C (lysine methyltransferase 2C)
- CHAC1 (ChaC glutathione specific gamma-glutamylcyclotransferase 1)
- ABCC9 (ATP binding cassette subfamily C member 9)
- WTIP (WT1 interacting protein)
- CLK4 (CDC like kinase 4)
- DUOX1 (dual oxidase 1)
- MAZ (MYC associated zinc finger protein)
- BANF1 (barrier to autointegration nuclear assembly factor 1)
- ADIPOR1 (adiponectin receptor 1)
- ZNF692 (zinc finger protein 692)
- CDPF1 (cysteine rich DPF motif domain containing 1)
- TRIM68 (tripartite motif containing 68)
- ITGB3BP (integrin subunit beta 3 binding protein)
- C1orf50 (chromosome 1 open reading frame 50)
- TSPAN14 (tetraspanin 14)
- TMTC2 (transmembrane O-mannosyltransferase targeting cadherins 2)
- METTL26 (methyltransferase like 26)
- CCNE1 (cyclin E1)
- IKZF5 (IKAROS family zinc finger 5)
- TMEM102 (transmembrane protein 102)
- ELOF1 (elongation factor 1)
- SOX7 (SRY-box transcription factor 7)
- TLE5 (TLE family member 5, transcriptional modulator)
- STARD5 (StAR related lipid transfer domain containing 5)
- GTF2A2 (general transcription factor IIA subunit 2)
- SPAG17 (sperm associated antigen 17)
- HOXA9 (homeobox A9)
- CPTP (ceramide-1-phosphate transfer protein)
- FAR2 (fatty acyl-CoA reductase 2)
- TSPAN5 (tetraspanin 5)
- ATG101 (autophagy related 101)
- JAGN1 (jagunal vesicle mediated transporter 1)
- CLN8 (CLN8 transmembrane ER and ERGIC protein)
- ENTREP3 (endosomal transmembrane epsin interactor 3)
- VCF1 (VCP nuclear cofactor family member 1)
- SEPTIN7 (septin 7)
- HSPA8 (heat shock protein family A (Hsp70) member 8)
- CDK10 (cyclin dependent kinase 10)
- TDG (thymine DNA glycosylase)
- MFAP3L (microfibril associated protein 3 like)
- DCBLD1 (discoidin, CUB and LCCL domain containing 1)
- PPP1R16A (protein phosphatase 1 regulatory subunit 16A)
- ICOSLG (inducible T cell costimulator ligand)
- ISL2 (ISL LIM homeobox 2)
- TSPAN31 (tetraspanin 31)
- PUSL1 (pseudouridine synthase like 1)
- CLK3 (CDC like kinase 3)
- BHLHE40 (basic helix-loop-helix family member e40)
- RETSAT (retinol saturase)
- MLH3 (mutL homolog 3)
- CCNE2 (cyclin E2)
- BTG3 (BTG anti-proliferation factor 3)
- CPA4 (carboxypeptidase A4)
- MARCKS (myristoylated alanine rich protein kinase C substrate)
- MT1L (metallothionein 1L (pseudogene))
- SESN2 (sestrin 2)
- F3 (coagulation factor III, tissue factor)
- COL2A1 (collagen type II alpha 1 chain)
- PIP5K1C (phosphatidylinositol-4-phosphate 5-kinase type 1 gamma)
- VWA3B (von Willebrand factor A domain containing 3B)
- ANKRD16 (ankyrin repeat domain 16)
- MED28 (mediator complex subunit 28)
- TCEANC2 (transcription elongation factor A N-terminal and central domain containing 2)
- SCD (stearoyl-CoA desaturase)
- MAP3K12 (mitogen-activated protein kinase kinase kinase 12)
- DUSP14 (dual specificity phosphatase 14)
- DBNL (drebrin like)
- NIPA2 (NIPA magnesium transporter 2)
- SLC1A3 (solute carrier family 1 member 3)
- PDRG1 (p53 and DNA damage regulated 1)
- CHSY3 (chondroitin sulfate synthase 3)
- DYNLL2 (dynein light chain LC8-type 2)
- CYP24A1 (cytochrome P450 family 24 subfamily A member 1)
- ZNF697 (zinc finger protein 697)
- SBNO2 (strawberry notch homolog 2)
- AXL (AXL receptor tyrosine kinase)
- PIP5K1A (phosphatidylinositol-4-phosphate 5-kinase type 1 alpha)
- LSM5 (LSM5 homolog, U6 small nuclear RNA and mRNA degradation associated)
- IQCJ-SCHIP1 (IQCJ-SCHIP1 readthrough)
- ATP6V1E2 (ATPase H+ transporting V1 subunit E2)
- GLRX2 (glutaredoxin 2)
- CHN1 (chimerin 1)
- AMN1 (antagonist of mitotic exit network 1 homolog)
- FRS2 (fibroblast growth factor receptor substrate 2)
- COL1A1 (collagen type I alpha 1 chain)
- TMEM222 (transmembrane protein 222)
- RPGR (retinitis pigmentosa GTPase regulator)
- NTSR1 (neurotensin receptor 1)
- TANC2 (tetratricopeptide repeat, ankyrin repeat and coiled-coil containing 2)
- ASB13 (ankyrin repeat and SOCS box containing 13)
- DIABLO (diablo IAP-binding mitochondrial protein)

Low expression (100):
ANKRD24, HMGCR, CCDC73, ABHD2, FDFT1, TMEM200A, FGFBP1, SQLE, C2CD4C, RNF145, HAS3, AGTPBP1, TMC4, SAYSD1, ABHD3, ADGRF1, ALDH1A3, CYP4F22, MSX2, SC5D, IL10RB, ABTB3, SMAD3, REPS2, RNF111,
MED22, ARL6IP6, GTF2IRD1, CYP4F11, HSD17B7, MLLT6, RCAN1, PFKFB4, SDR16C5, TLR3, SARAF, SREBF2, TBX3, DLG1, HMGCS1, TMEM14C, CPOX, PLEKHM1, MCL1, FANCF, PIP, ADM, MCRIP1, ALDH1A1, CFAP410,
TM7SF2, GDF15, MLXIPL, ZNF714, RND3, SERPINE1, RHOQ, ZNRF1, GSTA1, UQCR10, TMEM128, BSDC1, PAG1, ALG10B, SH3RF2, HECA, C2orf72, MTUS1, ALDH1A2, CYB561, NAA38, SPHK2, MT1F, DVL3, RARA,
KRT8, SEMA4F, DPYSL2, SGMS2, UBXN8, FANCC, GRAMD2B, TYSND1, DHCR24, SET, MEGF8, PHF1, SLC6A17, BMERB1, HMGB2, CSTPP1, CALU, FSD1L, FRMD6, NFE2L3, ERICH5, ARHGEF40, AKAP12, PRAG1, ADCY9
